CPC020 VCAP 24H-rythmol-10.0
Homo sapiens, Enrichr library LINCS L1000 Chem Pert

Set type: genes differentially expressed after treatment with a drug or compound
Resource: https://clue.io/

Up-regulated or higher (1):
BATF

Down-regulated or lower (6):
- CYB5B (cytochrome b5 type B)
- FUBP1 (far upstream element binding protein 1)
- ITCH (itchy E3 ubiquitin protein ligase)
- MNAT1 (MNAT1 component of CDK activating kinase)
- PGAP4 (post-GPI attachment to proteins GalNAc transferase 4)
- RBM15B (RNA binding motif protein 15B)
